Organism: Homo sapiens
Source: Enrichr library HDSigDB Human 2021
Set type: gene signatures collected for Huntington's disease research
Resource: https://www.hdinhd.org/

Genes (27):
BRMS1L COX7B EIF1AX EIF1AY GSPT2 IDS ITGB1BP1 JADE3 MAGT1 MCTS1 MED14 MEG3 MMGT1 MUC3A MUC3B PDHA1 PIR PJA1 RAB9A RWDD2B SNAP29 TAB3 TCEAL8 THOC2 TTC32
TXLNG UBQLN2

Gene list: Genes Down-Regulated In Expression In SA01 Vs VUB03 MPCs GSE7177
Study: GSE7177
